# Genes Changed In Cerebellum Of Dox Treated FRDAkd Mice At 16 Wk GSE98790

Organism: Mus musculus
Source: Enrichr library HDSigDB Mouse 2021
Set type: gene signatures collected for Huntington's disease research
Resource: https://www.hdinhd.org/

Genes (51):
- Chrd (chordin)
- Slc38a5 (solute carrier family 38, member 5)
- Cib2 (calcium and integrin binding family member 2)
- Fxn (frataxin)
- Ulk2 (unc-51 like kinase 2)
- Cpsf4l (cleavage and polyadenylation specific factor 4-like)
- Cabp2 (calcium binding protein 2)
- Tmem87a (transmembrane protein 87A)
- Rarres2 (retinoic acid receptor responder (tazarotene induced) 2)
- Pdlim2 (PDZ and LIM domain 2)
- Slc6a13 (solute carrier family 6 (neurotransmitter transporter, GABA), member 13)
- Pcca (propionyl-Coenzyme A carboxylase, alpha polypeptide)
- Dpysl4 (dihydropyrimidinase-like 4)
- Fam234a (family with sequence similarity 234, member A)
- Bbc3 (BCL2 binding component 3)
- Rmdn3 (regulator of microtubule dynamics 3)
- Rbm3 (RNA binding motif (RNP1, RRM) protein 3)
- Calr (calreticulin)
- Emp2 (epithelial membrane protein 2)
- Hspb1 (heat shock protein family B (small) member 1)
- Rtel1 (regulator of telomere elongation helicase 1)
- Pdia4 (protein disulfide isomerase associated 4)
- Pfkl (phosphofructokinase, liver, B-type)
- Cyb5r3 (cytochrome b5 reductase 3)
- Snapc3 (small nuclear RNA activating complex, polypeptide 3)
- Nnat (neuronatin)
- Rab31 (RAB31, member RAS oncogene family)
- Ptprr (protein tyrosine phosphatase receptor type R)
- Prom2 (prominin 2)
- Creld2 (cysteine-rich with EGF-like domains 2)
- Tnc (tenascin C)
- Myoc (myocilin)
- Laptm5 (lysosomal-associated protein transmembrane 5)
- Prxl2a (peroxiredoxin like 2A)
- Ogn (osteoglycin)
- Gpr17 (G protein-coupled receptor 17)
- Olfm3 (olfactomedin 3)
- Dpy30 (dpy-30, histone methyltransferase complex regulatory subunit)
- Xbp1 (X-box binding protein 1)
- Rcsd1 (RCSD domain containing 1)
- Ints6l (integrator complex subunit 6 like)
- Mkks (McKusick-Kaufman syndrome)
- Krt24 (keratin 24)
- Hspa1a (heat shock protein family A (Hsp70) member 1A)
- Tmem100 (transmembrane protein 100)
- Akap8 (A kinase anchor protein 8)
- Mapk12 (mitogen-activated protein kinase 12)
- Fmod (fibromodulin)
- Cd70 (CD70 antigen)
- Mal (myelin and lymphocyte protein, T cell differentiation protein)
- Ccdc117 (coiled-coil domain containing 117)

Study: GSE98790
